Organism: Homo sapiens
Source: Enrichr library LINCS L1000 Chem Pert
Set type: genes differentially expressed after treatment with a drug or compound
Resource: https://clue.io/

Up-regulated or higher (95):
- ABCA3 (ATP binding cassette subfamily A member 3)
- ACBD3 (acyl-CoA binding domain containing 3)
- ADCYAP1 (adenylate cyclase activating polypeptide 1)
- ADGRL4 (adhesion G protein-coupled receptor L4)
- AGL (amylo-alpha-1,6-glucosidase and 4-alpha-glucanotransferase)
- AGO1 (argonaute RISC component 1)
- AHCYL2 (adenosylhomocysteinase like 2)
- AOX1 (aldehyde oxidase 1)
- AP3S2 (adaptor related protein complex 3 subunit sigma 2)
- APIP (APAF1 interacting protein)
- AQP1 (aquaporin 1 (Colton blood group))
- ARHGDIA (Rho GDP dissociation inhibitor alpha)
- ARHGEF18 (Rho/Rac guanine nucleotide exchange factor 18)
- ATP6V1F (ATPase H+ transporting V1 subunit F)
- C11orf71 (chromosome 11 open reading frame 71)
- C2CD2L (C2CD2 like)
- CA3 (carbonic anhydrase 3)
- CA4 (carbonic anhydrase 4)
- CAPN10 (calpain 10)
- CAPRIN1 (cell cycle associated protein 1)
- CCDC144A (coiled-coil domain containing 144A)
- CCR9 (C-C motif chemokine receptor 9)
- CD33 (CD33 molecule)
- CFH (complement factor H)
- CHD5 (chromodomain helicase DNA binding protein 5)
- CLEC4A (C-type lectin domain family 4 member A)
- COL1A1 (collagen type I alpha 1 chain)
- COMMD4 (COMM domain containing 4)
- COMT (catechol-O-methyltransferase)
- COPZ2 (coat protein complex I subunit zeta 2)
- CPN2 (carboxypeptidase N subunit 2)
- CRAT (carnitine O-acetyltransferase)
- CRISP1 (cysteine rich secretory protein 1)
- CTBP2 (C-terminal binding protein 2)
- CTSG (cathepsin G)
- CTSS (cathepsin S)
- CXCL5 (C-X-C motif chemokine ligand 5)
- DACT1 (dishevelled binding antagonist of beta catenin 1)
- DENR (density regulated re-initiation and release factor)
- DGAT1 (diacylglycerol O-acyltransferase 1)
- DHRS12 (dehydrogenase/reductase 12)
- DLEC1 (DLEC1 cilia and flagella associated protein)
- DTL (denticleless E3 ubiquitin protein ligase adapter)
- DTNA (dystrobrevin alpha)
- EGFR (epidermal growth factor receptor)
- EPHA3 (EPH receptor A3)
- FERMT2 (FERM domain containing kindlin 2)
- FLNA (filamin A)
- FZD9 (frizzled class receptor 9)
- GDPD5 (glycerophosphodiester phosphodiesterase domain containing 5)
- GOLGA1 (golgin A1)
- GPER1 (G protein-coupled estrogen receptor 1)
- HAVCR1 (hepatitis A virus cellular receptor 1)
- HBB (hemoglobin subunit beta)
- HDAC6 (histone deacetylase 6)
- IL27RA (interleukin 27 receptor subunit alpha)
- ITGBL1 (integrin subunit beta like 1)
- ITIH3 (inter-alpha-trypsin inhibitor heavy chain 3)
- KPNB1 (karyopherin subunit beta 1)
- KRT84 (keratin 84)
- LEPR (leptin receptor)
- LOC145678
- MLLT11 (MLLT11 transcription factor 7 cofactor)
- MPC2 (mitochondrial pyruvate carrier 2)
- MSX1 (msh homeobox 1)
- MVB12B (multivesicular body subunit 12B)
- NCK2 (NCK adaptor protein 2)
- NIPSNAP1 (nipsnap homolog 1)
- NPHP1 (nephrocystin 1)
- NPHP4 (nephrocystin 4)
- NPHS1 (NPHS1 adhesion molecule, nephrin)
- NPY (neuropeptide Y)
- NR0B1 (nuclear receptor subfamily 0 group B member 1)
- NR0B2 (nuclear receptor subfamily 0 group B member 2)
- NR4A2 (nuclear receptor subfamily 4 group A member 2)
- NUDT21 (nudix hydrolase 21)
- ORC1 (origin recognition complex subunit 1)
- PKP3 (plakophilin 3)
- PLPBP (pyridoxal phosphate binding protein)
- PLS1 (plastin 1)
- PPFIBP1 (PPFIB scaffold protein 1)
- PPIL2 (peptidylprolyl isomerase like 2)
- PRCP (prolylcarboxypeptidase)
- PRDM5 (PR/SET domain 5)
- PTK2B (protein tyrosine kinase 2 beta)
- PTMA (prothymosin alpha)
- PTPN21 (protein tyrosine phosphatase non-receptor type 21)
- PTPRC (protein tyrosine phosphatase receptor type C)
- SKIC2 (SKI2 subunit of superkiller complex)
- SPACA9 (sperm acrosome associated 9)
- SPAG7 (sperm associated antigen 7)
- TADA3 (transcriptional adaptor 3)
- TM4SF1 (transmembrane 4 L six family member 1)
- TP53BP1 (tumor protein p53 binding protein 1)
- TRIM13 (tripartite motif containing 13)

Down-regulated or lower (76):
ABHD2, ADCY2, AHNAK, ALDH3B1, AP1M2, AP3D1, ARHGAP28, ARL6IP1, ASGR2, ASXL2, ATP6V1D, AZGP1P1, BCR, BGN, BID, C9, CABIN1, CACNA1I, CAPZA2, CBLB, CCHCR1, CCNF, CD27, CD81, CD86,
CD8A, CLDN7, CNPPD1, CTNND1, CYFIP2, CYP1A1, CYP4B1, DICER1, DNAH17, DNAI2, DNAJC4, DNASE1L1, EBAG9, EDNRB, EED, EID1, EIF3M, EPS8L1, EXT1, FGA, FXYD7, GAS2, GDI2, GNPDA1, GUK1,
HLA-DMA, HLA-DRA, HOXA11, HROB, HS6ST1, IGFALS, JMJD6, LINC01565, LST1, LYRM1, MROH9, MYO1F, NOS2, OR10J1, PAPPA2, PDE4DIP, PHC1, PKLR, PRKCI, PSMC6, PTPRJ, QTMAN, TIMELESS, UBE3C, USP14,
XYLB

Set: CPC013 HA1E 6H-wortmannin-10.0
